Set: CPC017 HEPG2 6H-pdgf receptor tyrosine kinase inhibitor i-10.0
Species: Homo sapiens
Database: Enrichr library LINCS L1000 Chem Pert
Set type: genes differentially expressed after treatment with a drug or compound
Resource: https://clue.io/

Up-regulated or higher (50):
- COX7B (cytochrome c oxidase subunit 7B)
- CALM1 (calmodulin 1)
- BCL7A (BAF chromatin remodeling complex subunit BCL7A)
- ZP2 (zona pellucida glycoprotein 2)
- GPRASP3 (G protein-coupled receptor associated sorting protein family member 3)
- IL13RA1 (interleukin 13 receptor subunit alpha 1)
- ERG (ETS transcription factor ERG)
- TALDO1 (transaldolase 1)
- SNCA (synuclein alpha)
- ZNF93 (zinc finger protein 93)
- GRID2 (glutamate ionotropic receptor delta type subunit 2)
- ADH5 (alcohol dehydrogenase 5 (class III), chi polypeptide)
- ZPBP (zona pellucida binding protein)
- POLR1HASP (POLR1H antisense, pseudogene)
- MARS1 (methionyl-tRNA synthetase 1)
- CD55 (CD55 molecule (Cromer blood group))
- ZSCAN12 (zinc finger and SCAN domain containing 12)
- DEFB1 (defensin beta 1)
- ZNF84 (zinc finger protein 84)
- CPA4 (carboxypeptidase A4)
- PYGL (glycogen phosphorylase L)
- HMGA2 (high mobility group AT-hook 2)
- QTMAN (queuosine-tRNA mannosyltransferase)
- ZNF839 (zinc finger protein 839)
- FBXL6 (F-box and leucine rich repeat protein 6)
- FNDC3A (fibronectin type III domain containing 3A)
- ZNF862 (zinc finger protein 862)
- ZNHIT1 (zinc finger HIT-type containing 1)
- AKAP13 (A-kinase anchoring protein 13)
- RBM15B (RNA binding motif protein 15B)
- EIF1AX (eukaryotic translation initiation factor 1A X-linked)
- PRY (PTPN13 like Y-linked)
- CEP104 (centrosomal protein 104)
- ZSCAN16 (zinc finger and SCAN domain containing 16)
- CCDC92 (coiled-coil domain containing 92)
- ZNRF4 (zinc and ring finger 4)
- ZZEF1 (zinc finger ZZ-type and EF-hand domain containing 1)
- C5 (complement C5)
- KAT7 (lysine acetyltransferase 7)
- GUF1 (GTP binding elongation factor GUF1)
- RRP8 (ribosomal RNA processing 8)
- DYNC2LI1 (dynein cytoplasmic 2 light intermediate chain 1)
- ZRSR2 (zinc finger CCCH-type, RNA binding motif and serine/arginine rich 2)
- ASRGL1 (asparaginase and isoaspartyl peptidase 1)
- NUBP2 (NUBP iron-sulfur cluster assembly factor 2, cytosolic)
- NUFIP1 (nuclear FMR1 interacting protein 1)
- C2CD5 (C2 calcium dependent domain containing 5)
- ZYX (zyxin)
- SEC22B (SEC22 homolog B, vesicle trafficking protein)
- TANC2 (tetratricopeptide repeat, ankyrin repeat and coiled-coil containing 2)

Down-regulated or lower (19):
- AKTIP (AKT interacting protein)
- ASPH (aspartate beta-hydroxylase)
- C14orf93 (chromosome 14 open reading frame 93)
- CCL18 (C-C motif chemokine ligand 18)
- CEP83 (centrosomal protein 83)
- COPS8 (COP9 signalosome subunit 8)
- CTTN (cortactin)
- DMPK (DM1 protein kinase)
- DPY19L2P2 (DPY19L2 pseudogene 2)
- DSG2 (desmoglein 2)
- FAM120A (family with sequence similarity 120 member A)
- FLAD1 (flavin adenine dinucleotide synthetase 1)
- GPR65 (G protein-coupled receptor 65)
- HSPA13 (heat shock protein family A (Hsp70) member 13)
- HSPA1A (heat shock protein family A (Hsp70) member 1A)
- LHX1 (LIM homeobox 1)
- NAXD (NAD(P)HX dehydratase)
- STAMBP (STAM binding protein)
- UBE3C (ubiquitin protein ligase E3C)
